Gene set: Imiquimod (hydrochloride)_C32
Species: Homo sapiens
Database: Harmonizome dataset Tahoe Therapeutics Tahoe 100M Perturbation Atlas
Description: Imiquimod (hydrochloride) perturbation in C32 cell line (Tahoe Therapeutics)
Set type: drug perturbation
Association: gene-drug perturbation associations by differential expression of gene following drug perturbation
Measurement: gene expression by RNA-seq

Increased expression (100):
- FN1 (fibronectin 1)
- VGF (VGF nerve growth factor inducible)
- NAMPT (nicotinamide phosphoribosyltransferase)
- CD109 (CD109 molecule)
- TNNC1 (troponin C1, slow skeletal and cardiac type)
- HIF1A (hypoxia inducible factor 1 subunit alpha)
- ICAM1 (intercellular adhesion molecule 1)
- EGLN1 (egl-9 family hypoxia inducible factor 1)
- RNF145 (ring finger protein 145)
- EEF2 (eukaryotic translation elongation factor 2)
- SPRED1 (sprouty related EVH1 domain containing 1)
- CDC73 (cell division cycle 73)
- MDM2 (MDM2 proto-oncogene)
- SERPINE2 (serpin family E member 2)
- APP (amyloid beta precursor protein)
- KMT2C (lysine methyltransferase 2C)
- NEDD4L (NEDD4 like E3 ubiquitin protein ligase)
- NAV2 (neuron navigator 2)
- ZYX (zyxin)
- HSP90AB1 (heat shock protein 90 alpha family class B member 1)
- CPEB2 (cytoplasmic polyadenylation element binding protein 2)
- HIVEP3 (HIVEP zinc finger 3)
- PPFIA4 (PPFI scaffold protein A4)
- NFKBIZ (NFKB inhibitor zeta)
- ACSL3 (acyl-CoA synthetase long chain family member 3)
- A2M (alpha-2-macroglobulin)
- FYN (FYN proto-oncogene, Src family tyrosine kinase)
- PRELID2 (PRELI domain containing 2)
- PTPN12 (protein tyrosine phosphatase non-receptor type 12)
- WASL (WASP like actin nucleation promoting factor)
- FBXO7 (F-box protein 7)
- PI15 (peptidase inhibitor 15)
- RPL3 (ribosomal protein L3)
- HELZ (helicase with zinc finger)
- RBM33 (RNA binding motif protein 33)
- PPFIBP1 (PPFIB scaffold protein 1)
- MACF1 (microtubule actin crosslinking factor 1)
- NBAS (NBAS subunit of NRZ tethering complex)
- EIF4H (eukaryotic translation initiation factor 4H)
- SDC2 (syndecan 2)
- ARRDC3 (arrestin domain containing 3)
- UBE2H (ubiquitin conjugating enzyme E2 H)
- SMAD3 (SMAD family member 3)
- MKRN1 (makorin ring finger protein 1)
- YWHAG (tyrosine 3-monooxygenase/tryptophan 5-monooxygenase activation protein gamma)
- ANXA5 (annexin A5)
- AHR (aryl hydrocarbon receptor)
- PKM (pyruvate kinase M1/2)
- DST (dystonin)
- FLNA (filamin A)
- HIVEP2 (HIVEP zinc finger 2)
- CHSY1 (chondroitin sulfate synthase 1)
- USP9X (ubiquitin specific peptidase 9 X-linked)
- INSIG2 (insulin induced gene 2)
- UBC (ubiquitin C)
- RHEB (Ras homolog, mTORC1 binding)
- TANC1 (tetratricopeptide repeat, ankyrin repeat and coiled-coil containing 1)
- MRTFA (myocardin related transcription factor A)
- RTN4 (reticulon 4)
- PRKAR1A (protein kinase cAMP-dependent type I regulatory subunit alpha)
- PGK1 (phosphoglycerate kinase 1)
- RPS4Y1 (ribosomal protein S4 Y-linked 1)
- HNRNPH1 (heterogeneous nuclear ribonucleoprotein H1)
- IGF2BP3 (insulin like growth factor 2 mRNA binding protein 3)
- KDM6A (lysine demethylase 6A)
- RIPK4 (receptor interacting serine/threonine kinase 4)
- CSNK1A1 (casein kinase 1 alpha 1)
- BHLHE40 (basic helix-loop-helix family member e40)
- CD59 (CD59 molecule (CD59 blood group))
- MIDEAS (mitotic deacetylase associated SANT domain protein)
- NCKAP1 (NCK associated protein 1)
- GAS7 (growth arrest specific 7)
- FNDC3B (fibronectin type III domain containing 3B)
- ABCA1 (ATP binding cassette subfamily A member 1)
- PUM2 (pumilio RNA binding family member 2)
- CNN3 (calponin 3)
- ERO1A (endoplasmic reticulum oxidoreductase 1 alpha)
- SLC2A3 (solute carrier family 2 member 3)
- TIAL1 (TIA1 cytotoxic granule associated RNA binding protein like 1)
- ACTN1 (actinin alpha 1)
- SFTPA2 (surfactant protein A2)
- AHNAK (AHNAK nucleoprotein)
- MARCHF6 (membrane associated ring-CH-type finger 6)
- VMP1 (vacuole membrane protein 1)
- ZNF608 (zinc finger protein 608)
- TRIB1 (tribbles pseudokinase 1)
- HYCC1 (hyccin PI4KA lipid kinase complex subunit 1)
- FOXJ3 (forkhead box J3)
- ESYT2 (extended synaptotagmin 2)
- MYH9 (myosin heavy chain 9)
- GNPDA1 (glucosamine-6-phosphate deaminase 1)
- RANBP2 (RAN binding protein 2)
- BIRC2 (baculoviral IAP repeat containing 2)
- NUMA1 (nuclear mitotic apparatus protein 1)
- ATP1A4 (ATPase Na+/K+ transporting subunit alpha 4)
- CALU (calumenin)
- CORO1C (coronin 1C)
- ST3GAL6 (ST3 beta-galactoside alpha-2,3-sialyltransferase 6)
- SPTBN1 (spectrin beta, non-erythrocytic 1)
- DHFR (dihydrofolate reductase)

Decreased expression (100):
GAPDH, IMMP2L, VIM, HSP90B1, MAGI2, NLGN1, GPC6, HSPA5, IGFBP5, TMSB10, EHBP1, S100A6, TIMP3, HLA-B, MDGA2, PRKRIP1, OXR1, PABPC1, RUNX1, RPLP1, ACTG1, EGR1, TANC2, CPED1, IER3,
HILPDA, IGFBP3, SCFD2, LRRC23, AKAP9, CDK14, P4HB, RNF24, HSP90AA1, SNTB1, IFI16, PTPRD, SEMA3A, PCDH7, RABGEF1, MACROD2, ZMYND8, BCAS3, MARCKS, TMTC2, KDM2A, FBXO11, MYO1E, AKAP12, SOX5,
FOSB, JMJD1C, PITPNC1, SCD, POLR2A, ZSWIM6, CALD1, SLC9A1, CALM1, GNAS, MAML3, MTHFD1L, HMGA2, MRPS6, GLG1, LOC102724023, EXOC4, WSB1, ZNF704, NEGR1, NAV3, PDIA4, DIAPH2, MEIS2, RPS8,
JUN, RBMS3, RPL35A, BRAF, N4BP2L2, PHACTR4, S100A9, TLE4, RPS6, PTMA, BMPR2, CUX1, FRMD5, TMEM158, TNFRSF19, RPS12, AEBP2, ARID4B, RBM25, PTCHD4, ERC1, MTDH, PDIA3, LARGE1, RPL37A
